Organism: Rattus norvegicus
Source: Enrichr library TG GATES 2020
Set type: genes differentially expressed in rat or human cells and tissues after a compound
Resource: https://toxico.nibiohn.go.jp/english/

Genes (79):
- Ly6e (lymphocyte antigen 6 family member E)
- Sephs2 (selenophosphate synthetase 2)
- Cyp4a8 (cytochrome P450, family 4, subfamily a, polypeptide 8)
- Gstt3 (glutathione S-transferase, theta 3)
- Noct (nocturnin)
- Tsku (tsukushi, small leucine rich proteoglycan)
- LOC102553917
- Bche (butyrylcholinesterase)
- Acsm3 (acyl-CoA synthetase medium-chain family member 3)
- Akr1c3l1 (aldo-keto reductase family 1 member C3-like 1)
- Pkp2 (plakophilin 2)
- RBM12B1
- Ctdspl (CTD small phosphatase like)
- Rab14 (RAB14, member RAS oncogene family)
- Maff (MAF bZIP transcription factor F)
- Enc1 (ectodermal-neural cortex 1)
- Gadd45b (growth arrest and DNA-damage-inducible, beta)
- Akr1d1 (aldo-keto reductase family 1, member D1)
- Foxa2 (forkhead box A2)
- Acsm5 (acyl-CoA synthetase medium-chain family member 5)
- Elovl6 (ELOVL fatty acid elongase 6)
- Slc25a25 (solute carrier family 25 member 25)
- Foxa3 (forkhead box A3)
- Gpsm2 (G-protein signaling modulator 2)
- Htatip2 (HIV-1 Tat interactive protein 2)
- Sesn2 (sestrin 2)
- Rtp3 (receptor (chemosensory) transporter protein 3)
- Igtp (interferon gamma induced GTPase)
- Rexo4 (RNA exonuclease 4)
- Irx1 (iroquois homeobox 1)
- Ablim3 (actin binding LIM protein family, member 3)
- Bcl6 (BCL6, transcription repressor)
- Rgs3 (regulator of G-protein signaling 3)
- Onecut2 (one cut homeobox 2)
- ALDR5
- Eri2 (ERI1 exoribonuclease family member 2)
- Pptc7 (protein phosphatase targeting COQ7)
- Irf2bp2 (interferon regulatory factor 2 binding protein 2)
- Ddit4 (DNA-damage-inducible transcript 4)
- Adamts1 (ADAM metallopeptidase with thrombospondin type 1 motif, 1)
- Crym (crystallin, mu)
- Ptn (pleiotrophin)
- Nr1i3 (nuclear receptor subfamily 1, group I, member 3)
- Gskip (GSK3B interacting protein)
- Srxn1 (sulfiredoxin 1)
- Slbp (stem-loop histone mRNA binding protein)
- Herpud1 (homocysteine inducible ER protein with ubiquitin like domain 1)
- Mpzl2 (myelin protein zero-like 2)
- Txnrd1 (thioredoxin reductase 1)
- Gadd45g (growth arrest and DNA-damage-inducible, gamma)
- Hhex (hematopoietically expressed homeobox)
- Slc38a2 (solute carrier family 38, member 2)
- Tnrc6a (trinucleotide repeat containing adaptor 6A)
- Zfyve1 (zinc finger FYVE-type containing 1)
- Pdzph1 (PDZ and pleckstrin homology domains 1)
- Gsta3 (glutathione S-transferase alpha 3)
- Mdm2 (MDM2 proto-oncogene)
- Caprin2 (caprin family member 2)
- Arrdc3 (arrestin domain containing 3)
- Esco2 (establishment of sister chromatid cohesion N-acetyltransferase 2)
- TRIM30E-PS1
- Akr1c1 (aldo-keto reductase family 1, member C1)
- Tat (tyrosine aminotransferase)
- Ufl1 (Ufm1-specific ligase 1)
- Me1 (malic enzyme 1)
- Gucd1 (guanylyl cyclase domain containing 1)
- Tmcc1 (transmembrane and coiled-coil domain family 1)
- Hmgcr (3-hydroxy-3-methylglutaryl-CoA reductase)
- Thoc5 (THO complex subunit 5)
- Cyp26a1 (cytochrome P450, family 26, subfamily a, polypeptide 1)
- Ppat (phosphoribosyl pyrophosphate amidotransferase)
- Ildr2 (immunoglobulin-like domain containing receptor 2)
- Ccdc127 (coiled-coil domain containing 127)
- Dusp6 (dual specificity phosphatase 6)
- Unc5cl (unc-5 family C-terminal like)
- Cyfip2 (cytoplasmic FMR1 interacting protein 2)
- Rnf122 (ring finger protein 122)
- Mex3b (mex-3 RNA binding family member B)
- Gramd2b (GRAM domain containing 2B)

Gene list: 3hr bromobenzene
